Organism: Homo sapiens
Source: Enrichr library LINCS L1000 CRISPR KO Consensus Sigs
Set type: genes differentially expressed after knockdown, knockout, mutation or overexpression of the named gene
Resource: https://maayanlab.cloud/sigcom-lincs/#/Download

Up-regulated or higher (244):
TGFA, MT1H, LTF, TSPAN7, RFC5, ARL4A, GNAS, FGFR2, SMPDL3A, SGCE, MSMB, TCIM, CXCL13, ANXA3, SGK1, FOSB, CLU, MSMO1, PPP3CA, MAP1LC3B, TFPI, CX3CL1, AQP1, MT2A, C3,
PLOD2, MET, SNX13, CST3, TNFSF10, HMGCS1, TBC1D9, CAV1, FUCA1, GSTA1, NPY1R, PCP4, NEK2, GPRC5A, LDB3, DKK1, NMU, SPARCL1, APOLD1, GAD1, AKR1C3, DLG1, ANKMY2, CFD, PLIN2,
FOXF1, DBI, MT1E, HHEX, RND3, LYST, ASAP1, ST6GAL1, LMO2, SOX9, CTNNA2, KLHL24, VWF, NCOA4, FGF13, SLC19A2, ATP6V1G1, CAV2, ALCAM, ARNT2, GALNT3, CD40, CHI3L2, CNN3, CXCL1,
PPP1R3C, SFRP1, PHACTR2, MT1X, TPD52, SERPINB5, TSC22D2, TMEM268, STC1, PTGS2, FHL1, S100P, SYNM, TM4SF1, DPT, TSPAN13, CKS2, GABRP, MYO5C, ARHGAP29, ITIH5, MT1HL1, UGCG, CD302, GUCY1A1,
RXYLT1, DNAJA3, ADIRF, NCK1, NR2F2, SEC62, ARL6IP1, NUDT9, HEY1, S100A9, LYZ, ERG, TBL1XR1, RARRES1, MAN1A1, PCDH17, PIR, KRT18, PROM1, DIO2, RRAGA, NTRK2, SHOC2, TPBG, CREBZF,
CPB1, STXBP2, DUSP3, AHR, PPARG, GPM6B, IL6ST, MT1M, PON2, CHRDL1, ABHD3, MAGEB2, SERPINA1, IFI27, RRAGD, OLFM4, ATP6V1C1, PLK2, GPRC5B, SLC16A1, CEP350, MS4A4A, CANX, CDS1, ID1,
ALDH1A1, PLAC8, CCNG2, RC3H2, SPRR3, OSBPL10, S100A8, ARG2, ZBTB18, ABLIM1, NUP58, GREM1, SLC35A3, RGS5, STOM, INSR, SAT1, PDE2A, IQCK, DES, HERPUD1, MPO, HSPB8, MAGEA12, MAGEA3,
ISL1, BMP4, TACSTD2, SCD5, CA2, MT1G, CCL19, CPE, FABP4, SLC6A14, TGM2, RHOB, SMURF2, IL6, MTUS1, TENT5A, CHN1, CADPS2, ELF5, SAP30, MAGEA6, RUFY3, TSC22D1, HMGCS2, CTTN,
FNDC3B, ASPH, MARCKS, SCD, CXADR, BAZ1A, GOLGA8A, KANK1, HSPB1, SLC24A3, GALNT7, CFB, MAP7, FZD6, SC5D, DCLK1, HMBOX1, MOB4, TGIF1, NFIB, GNG11, MT1F, ELANE, MCAM, MGP,
CD36, F3, TMEM100, CSRP2, TF, SPOCK1, TMT1A, LXN, ANOS1, CXCL6, FABP5, SPATS2L, PSCA, ADAMDEC1, GPD1L, AKAP12, WFDC2, ANXA1, CSTA

Down-regulated or lower (244):
ITGBL1, CTPS1, LOXL1, PFKL, UCHL1, BAMBI, MMP19, VNN1, SPATA20, COLEC12, NACAD, TCAF1, EGR2, IRF7, SCGB2A1, PBX3, CYP17A1, PCSK1N, CSK, NDP, LTBP3, RAB40B, BDKRB1, CDYL, SMYD3,
DAPK1, INHBA, METRN, TNFSF4, PHACTR1, NID2, MZB1, TRAPPC6A, ITGB2, AGRN, PRR5, PTPN7, ACTN4, COMP, SFRP4, CBS, CDH1, ALDH3B1, RHBDF1, ARHGAP22, AEBP1, NTHL1, HLA-DQA1, AOC1, GAS2,
GPR88, ARL4C, GIPC1, P3H2, SDS, CD81, F12, SERPINH1, ANXA6, LSR, SLAMF1, SRD5A1, SCGB2A2, SEMA3C, PNMA8A, DUSP2, ESR1, WT1, KRT16, RBCK1, ASS1, HAL, CLTB, NOTCH1, TUBB2A,
CA12, LRRC15, FAIM, FBP1, IL2RG, ABCC3, EDN1, IFITM2, SEMA4D, MUC5B, COL5A1, GALNT10, CCL5, TTLL1, CNPY3, SCGB1D2, RXRA, LGR4, NEDD9, CD9, LYRM4, ADGRE1, ELN, TUBB2B, CLIP2,
CCDC28B, TXLNA, RFTN1, EIF1AY, COL5A2, GSTT1, FKBP9, AUTS2, TREM1, ISLR, SLC26A6, PAFAH1B3, EGR3, PECR, PGK1, ANXA9, DSC1, ITGA4, HOPX, PTK2B, SLAMF7, RAMP1, NDRG1, GNA15, THY1,
STX10, TAGLN, KCNN2, BTK, DEGS1, SDC1, COL3A1, AURKB, CD2, AAMDC, CHI3L1, NOTCH3, FHOD3, FAP, PTPN22, NVL, SLC67A1, PHLDA2, MX2, MYRF, LCP1, PMM2, KCNAB2, ENO1, KLHDC8A,
CD1E, HOXC10, ZIC1, ACAN, RRS1, DIRAS3, POLR2L, DSP, SPP1, HRAS, IFNAR1, NQO2, PRELP, ANKRD11, NREP, SIGIRR, HTRA1, PDGFRA, RCN3, TTC38, CDH11, SPRED2, NQO1, EPHX2, ADA,
SULF1, MVP, PAMR1, QPRT, ENO2, APLP1, PTP4A3, BCAT2, ZNF274, SPON1, CCN5, HSD17B8, GLS, JAG2, LMNA, HPGD, LAMP5, RAB25, MOXD1, COL1A2, UGT2B17, ALOX5AP, GSPT2, SLC4A3, BRD9,
DKK3, STAT3, EPHB2, RHOC, BTNL8, CD1B, AHNAK2, FST, KRT2, XPO7, IFITM1, TMEM45A, CASP10, TIMM22, ECI2, CTSD, BPHL, THBS1, BCHE, NAT10, FXYD2, ADAMTS2, PDZK1IP1, NBEAL2, STYXL1,
MLPH, LSP1, PGGHG, PLD3, NNAT, COL16A1, RPS4Y1, GPER1, GH1, SSBP2, GLDC, BCAM, SIRT3, THBS2, PTPRC, ADO, VDR, DPP4, MUC13

Gene set: C1ORF228
